Genes Down-Regulated In Expression In Frontal Lobe Of Mbnl KO Myotonic Dystrophy Mice GSE68890
Homo sapiens, Enrichr library HDSigDB Human 2021

Study: GSE68890
Set type: gene signatures collected for Huntington's disease research
Resource: https://www.hdinhd.org/

Genes (428):
ABCA2, ACE, ACOT7, ACSBG1, ACSL6, ACTR3, AFDN, AGL, AHSA1, AIG1, AKAP5, AKAP9, AKT2, AKT3, ALCAM, ALG3, ANAPC1, ANAPC11, ANAPC13, ANAPC16, ANKRD11, ANKRD6, ANP32B, AP1S2, AP2M1,
ARHGAP23, ARID4A, ARID4B, ARL13B, ARMCX2, ARPC1B, ARSG, ASIC1, ASPNAT, ASRGL1, ATIC, ATP5IF1, ATP5ME, ATP5MJ, ATP7A, ATP8A2, AUH, B3GALT6, B4GALT4, BAZ1B, BCAN, BIN1, BMP7, BOD1L1, BOLA2,
BOLA2B, BPTF, BTBD8, C1QB, CACNA1B, CALB2, CBR1, CBX6, CCDC127, CCDC137, CCDC28B, CCDC60, CCDC92, CD151, CD59, CDH11, CENPX, CEP350, CEP95, CHD6, CHD7, CHTF8, CISD1, CIT, CKMT1A,
CKMT1B, CLIP1, CNN3, CNST, CNTN2, COASY, COG4, COL11A1, COMMD4, COPA, COX7A1, COX7A2, COX7A2P2, CREB3L2, CRIP2, CRNKL1, CRTAC1, CSMD2, CTR9, CYB5R1, CYRIB, DBI, DBNL, DENR, DERPC,
DGCR6, DGCR6L, DGKB, DGKD, DHDH, DIAPH2, DISC1, DKK3, DMRTC1, DMRTC1B, DNAAF1, DNAJC1, DNAJC9, DNM1L, DNPEP, DOC2GP, DPM2, DPP6, DPP8, DPP9, DQX1, DUSP11, DUT, DYNC2I1, DYNLL1,
EGFLAM, EIF1, EIF3A, EIF3C, EIF3CL, EIF3K, EIF5B, ELAVL3, EML5, ENO2, ENPP4, EPHB1, EPN2, ERBIN, ERGIC3, ERICH3, ETFB, EXOC3, EXOC6B, FAAP20, FAM32A, FARSA, FARSB, FBXO2, FBXO36,
FEM1C, FKBP2, FLAD1, FNDC5, FOXN3, FOXP1, FUZ, GABARAP, GATAD2B, GNL1, GOLGA4, GOLGB1, GOT2, GPD2, GPR37L1, GPRC5B, GRIPAP1, GRM4, GSS, H2AC18, H2AC19, HAUS1, HDHD3, HM13, HMGB1,
HMGN1, HSD17B10, HSD3B1, HSD3B2, HSP90AB1, HSP90AB3P, HSPD1, IDUA, IFI27, IFI27L1, IFI27L2, IGSF6, IL11RA, IMMP2L, INKA2, IRAK1, ISCA1, IST1, ITPR2, KANK1, KCNAB2, KDM4B, KIAA0753, KIF21A, KIF21B,
KLF3, KRCC1, L1CAM, LDHA, LFNG, LGALS8, LONP1, LRIF1, LRRK2, LSM11, LSM12, LST1, LUC7L2, LYPD1, MAP1A, MAP4, MAPK8, MAT2A, MBOAT7, METRN, METTL16, METTL23, MFGE8, MICU1, MINAR2,
MLXIPL, MMP17, MORN2, MPRIP, MRPL37, MRPL48, MRPL52, MRPL54, MYLK, MYPOP, NAA15, NAA38, NAT8, NAT8B, NBDY, NCKIPSD, NDRG3, NDUFA3, NDUFB2, NDUFS7, NEFH, NEK7, NEMF, NFIC, NIPAL2,
NME1, NMT1, NNAT, NOL7, NPM3, NPY, NRP1, NTN3, NUDT16, OAZ2, OCIAD1, PACSIN2, PACSIN3, PAQR9, PARVA, PARVB, PCDHGB4, PCMTD1, PCSK6, PDE10A, PDGFA, PDRG1, PDXK, PEX12, PFDN4,
PGAP2, PGRMC2, PHF14, PHGDH, PHLDA3, PHYHIPL, PIAS4, PIGB, PKP4, PLEKHG1, PLOD1, PLXDC2, POLR1G, PPDPF, PPP2R2A, PQBP1, PRKAR1B, PRKCQ, PRPF19, PSAT1, PSME2, PTDSS2, PTGS1, PVALB, RAB10,
RAB3C, RABL6, RBM28, RBPJ, RC3H2, RELL1, RGS8, RHAG, RHNO1, RMND1, RND2, RNF13, RNF7, RNPC3, ROCK1, RPAP3, RPL11, RPL28, RPN2, RPS13, RPS9, RPUSD1, RTF1, RTL8A, RTL8B,
RTL8C, SACM1L, SAMHD1, SASH1, SCAF4, SCCPDH, SCD, SCRN1, SENP6, SEPTIN6, SGTB, SH3GL2, SHARPIN, SHISA9, SIRT2, SKP1, SLC24A4, SLC25A12, SLC25A3, SLC25A39, SLC35A2, SLC35E1, SLC38A12, SLC48A1, SLC4A2,
SLCO1C1, SLTM, SMARCA5, SMIM19, SMYD3, SNN, SNRK, SNX12, SORL1, SPEG, SPI1, SPRED2, SSC5D, ST18, STAT1, STK16, SULF1, SWI5, SYNDIG1, SYNJ1, SYNJ2BP, SYT11, TALDO1, TBC1D9B, TCEAL3,
TCEAL5, TCP1, TECR, TENM1, TET1, TIMM8B, TMBIM1, TMCO1, TMEM161A, TMEM175, TMEM219, TMEM50B, TNIK, TNKS2, TOMM40, TOP1, TPT1, TPT1P8, TRAIP, TRIM9, TSGA10, TSHZ1, TTLL7, TTYH3, TUBGCP4,
TXNDC9, UBASH3B, UQCRQ, URM1, USP11, USP47, USP8, UTP25, VAPB, VAT1, VCP, VDR, VPS35, WASF3, WNK1, XBP1, XKR8, YTHDC1, YWHAH, ZBTB20, ZC3H13, ZCCHC17, ZDHHC9, ZEB1, ZMYM1,
ZNF483, ZNF670, ZNF704
